Organism: Homo sapiens
Source: Harmonizome dataset Tahoe Therapeutics Tahoe 100M Perturbation Atlas
Set type: drug perturbation
Association: gene-drug perturbation associations by differential expression of gene following drug perturbation
Measurement: gene expression by RNA-seq

Increased expression (100):
CYP1B1, SQSTM1, EXT1, HIPK2, AKAP12, ZSWIM6, ITGA2, TPT1, ASPH, ATP1B1, GBE1, TBC1D8, TPR, ENO1, VCL, PTGS2, ABL2, CRIM1, NR3C1, SLC38A2, ITGA1, HMGA2, ZC3H12C, SLC5A3, HIVEP2,
HSP90AA1, INTS6, AEBP2, GPATCH2L, NPAS2, RABGEF1, LOC102724023, RAI14, ERRFI1, DUSP6, MBNL1, STC2, HSPA5, CD55, NTN4, CDK13, RAB10, DSCAM, PITPNC1, TMEM156, RPS12, IFI6, FNIP1, HSP90B1, ATP2B1,
IRS2, CD109, WSB1, P4HA1, HERC4, BZW1, ATF6, GLUL, PDLIM5, CSNK1A1, UBAP2, CAMSAP2, AHRR, EREG, KLHL5, SPTBN1, CAMK1D, NIPBL, BPTF, SOX9, ARIH1, PCBP3, ANKHD1, SFTPA2, SEC31A,
MYO1E, APLP2, PLEKHA5, SH3KBP1, WNK1, PALLD, GFPT1, LIMCH1, MRPS6, NFE2L1, UBN2, USP34, FN1, TIPARP, PLIN2, TRIP11, RCOR1, PDIA4, SON, CCDC138, FERMT2, FNDC3A, AGPAT4, ERO1B, CTBP2

Decreased expression (100):
- FTH1 (ferritin heavy chain 1)
- TMSB10 (thymosin beta 10)
- NAMPT (nicotinamide phosphoribosyltransferase)
- MT2A (metallothionein 2A)
- S100A6 (S100 calcium binding protein A6)
- VIM (vimentin)
- PTMA (prothymosin alpha)
- HIF1A (hypoxia inducible factor 1 subunit alpha)
- P4HB (prolyl 4-hydroxylase subunit beta)
- RBPJ (recombination signal binding protein for immunoglobulin kappa J region)
- RPLP1 (ribosomal protein lateral stalk subunit P1)
- FTL (ferritin light chain)
- ERO1A (endoplasmic reticulum oxidoreductase 1 alpha)
- SMOX (spermine oxidase)
- OSMR (oncostatin M receptor)
- CXCL8 (C-X-C motif chemokine ligand 8)
- POLR2A (RNA polymerase II subunit A)
- GAPDH (glyceraldehyde-3-phosphate dehydrogenase)
- CDC27 (cell division cycle 27)
- ZMYND8 (zinc finger MYND-type containing 8)
- RTN4 (reticulon 4)
- IMMP2L (inner mitochondrial membrane peptidase subunit 2)
- PKM (pyruvate kinase M1/2)
- CDCP1 (CUB domain containing protein 1)
- SOD2 (superoxide dismutase 2)
- GPCPD1 (glycerophosphocholine phosphodiesterase 1)
- TSC22D1 (TSC22 domain family member 1)
- CD44 (CD44 molecule (IN blood group))
- ATP5F1B (ATP synthase F1 subunit beta)
- VEGFA (vascular endothelial growth factor A)
- TAX1BP1 (Tax1 binding protein 1)
- MCTP2 (multiple C2 and transmembrane domain containing 2)
- FOSL1 (FOS like 1, AP-1 transcription factor subunit)
- TMEM131 (transmembrane protein 131)
- MAP3K2 (mitogen-activated protein kinase kinase kinase 2)
- KMT2C (lysine methyltransferase 2C)
- ITGB5 (integrin subunit beta 5)
- RICTOR (RPTOR independent companion of MTOR complex 2)
- GRB10 (growth factor receptor bound protein 10)
- TMEM165 (transmembrane protein 165)
- MAP1B (microtubule associated protein 1B)
- UBA6 (ubiquitin like modifier activating enzyme 6)
- NUP58 (nucleoporin 58)
- PTPN12 (protein tyrosine phosphatase non-receptor type 12)
- HMGA1 (high mobility group AT-hook 1)
- UBE2D3 (ubiquitin conjugating enzyme E2 D3)
- SERF2 (small EDRK-rich factor 2)
- ZBTB20 (zinc finger and BTB domain containing 20)
- PABPC1 (poly(A) binding protein cytoplasmic 1)
- RAP1B (RAP1B, member of RAS oncogene family)
- MAP4K4 (mitogen-activated protein kinase kinase kinase kinase 4)
- TTC28 (tetratricopeptide repeat domain 28)
- SEMA3A (semaphorin 3A)
- SRPK2 (SRSF protein kinase 2)
- PFN1 (profilin 1)
- NRG1 (neuregulin 1)
- FOXP1 (forkhead box P1)
- PPFIBP1 (PPFIB scaffold protein 1)
- RBM39 (RNA binding motif protein 39)
- TFPI2 (tissue factor pathway inhibitor 2)
- DENND4C (DENN domain containing 4C)
- ACBD3 (acyl-CoA binding domain containing 3)
- ZNF292 (zinc finger protein 292)
- KPNB1 (karyopherin subunit beta 1)
- ACSL3 (acyl-CoA synthetase long chain family member 3)
- SPRED2 (sprouty related EVH1 domain containing 2)
- ACTR2 (actin related protein 2)
- PRRC2C (proline rich coiled-coil 2C)
- RPS19 (ribosomal protein S19)
- YBX1 (Y-box binding protein 1)
- PGK1 (phosphoglycerate kinase 1)
- ADAM9 (ADAM metallopeptidase domain 9)
- FBXL5 (F-box and leucine rich repeat protein 5)
- TOMM20 (translocase of outer mitochondrial membrane 20)
- COG5 (component of oligomeric golgi complex 5)
- PIM3 (Pim-3 proto-oncogene, serine/threonine kinase)
- CST3 (cystatin C)
- SUCO (SUN domain containing ossification factor)
- MAML2 (mastermind like transcriptional coactivator 2)
- TIMP1 (TIMP metallopeptidase inhibitor 1)
- RPS20 (ribosomal protein S20)
- CCSER1 (coiled-coil serine rich protein 1)
- RBMS3 (RNA binding motif single stranded interacting protein 3)
- APBB2 (amyloid beta precursor protein binding family B member 2)
- TENT2 (terminal nucleotidyltransferase 2)
- TNIP1 (TNFAIP3 interacting protein 1)
- IL6 (interleukin 6)
- RHEB (Ras homolog, mTORC1 binding)
- CCNL1 (cyclin L1)
- FAM3C (FAM3 metabolism regulating signaling molecule C)
- SMYD3 (SET and MYND domain containing 3)
- FAM168B (family with sequence similarity 168 member B)
- TENT4A (terminal nucleotidyltransferase 4A)
- B4GALT5 (beta-1,4-galactosyltransferase 5)
- RSRC1 (arginine and serine rich coiled-coil 1)
- CENPF (centromere protein F)
- CHD1L (chromodomain helicase DNA binding protein 1 like)
- TNFAIP2 (TNF alpha induced protein 2)
- LGALS1 (galectin 1)
- HILPDA (hypoxia inducible lipid droplet associated)

Gene set: Vilanterol_SW 900
Vilanterol perturbation in SW 900 cell line (Tahoe Therapeutics)
